Organism: Homo sapiens
Source: Harmonizome dataset Carcinogenome Chemical Perturbation Carcinogenicity Signatures
Set type: small molecule perturbation
Association: gene-small molecule perturbation associations by differential expression of gene following small molecule perturbation
Measurement: gene expression by L1000 assay

Increased expression (8):
- AGL (amylo-alpha-1,6-glucosidase and 4-alpha-glucanotransferase)
- E2F2 (E2F transcription factor 2)
- GET1 (guided entry of tail-anchored proteins factor 1)
- ADRB2 (adrenoceptor beta 2)
- PRR15L (proline rich 15 like)
- LYN (LYN proto-oncogene, Src family tyrosine kinase)
- CCDC85B (coiled-coil domain containing 85B)
- KAT6B (lysine acetyltransferase 6B)

Decreased expression (15):
CHMP4B CCNB1 PCCB PPP2R3C PARP2 BPHL ANKRD10 KRT14 KDM3A PKIG REXO2 RPA3 SMC1A HMG20B S100A8

Set: CRCGN016_MCF10A.WT.HP_24H:D24
picloram, technical grade 11.37 um perturbation at 24 h in MCF10A.WT.HP (Carcinogenome)
